Gene set: CYTH2
Species: Homo sapiens
Database: Harmonizome dataset LINCS L1000 CMAP CRISPR Knockout Consensus Signatures
Description: cytohesin 2. The protein encoded by this gene is a member of the PSCD family. Members of this family have identical structural organization that consists of an N-terminal coiled-coil motif, a central Sec7 domain, and a C-terminal pleckstrin homology (PH) domain. The coiled-coil motif is involved in homodimerization, the Sec7 domain contains guanine-nucleotide exchange protein (GEP) activity, and the PH domain interacts with phospholipids and is responsible for association of PSCDs with membranes. Members of this family appear to mediate the regulation of protein sorting and membrane trafficking. The encoded protein exhibits GEP activity in vitro with ARF1, ARF3, and ARF6 and is 83% homologous to CYTH1. Two transcript variants encoding different isoforms have been found for this gene. [provided by RefSeq, Aug 2008] (NCBI Entrez Gene Database, 9266)
Link: https://ncbi.nlm.nih.gov/gene/9266
Set type: gene perturbation
Association: gene-gene associations by differential expression of gene A following perturbation of gene B
Measurement: gene expression by L1000 assay

Increased expression (250):
AKR1C3, SERPINA1, VAV3, H2AC6, VCAM1, S100A8, NEBL, XIC, TBC1D9, EXT1, KRT19, STC2, PSMD10, S100A9, GPNMB, H1-2, ADI1, TMSB15A, CAV1, FAM171A1, CAMK2N1, AK4, PCNA, CADPS2, CPE,
CSTA, MEIS1, PRR15L, HILPDA, AKR1C1, GPRC5A, TLK2, KYNU, GREM1, ICAM2, RTN1, IDH2, MACROH2A2, NPRL2, IVNS1ABP, CETN2, ANPEP, TUBA1A, GJA1, LGALS2, ROBO1, H2BC5, FTH1, PLOD2, LYZ,
ARNT2, CHST15, AKR1C2, SOX9, AOC1, PDGFC, DDAH1, COMMD3, S100P, DENND2D, EIF5A, SYT1, MKKS, PRKAR2B, ADM, NQO1, IARS2, PPBP, CYP1B1, NTRK2, GAPDH, LTF, ADIRF, PHYH, BTF3P11,
H1-10, RGCC, CA2, NMU, FGL2, S100A14, FIS1, LAMTOR5, TM4SF1, MDK, EVI2A, RPA3, COLEC12, SLC6A8, FXYD2, COL4A5, SLC4A4, LMO3, PPP1R3C, DCUN1D4, WWOX, LST1, FHL1, GSTM3, CLU,
COL6A3, RMND1, PTP4A1, CLDN7, ZFP36L2, KRT13, CD9, CLEC7A, RASGRP1, IGFBP6, DCK, CHKB, ARL3, BEX1, DPYSL2, CD52, DNAJC6, PLPP3, IGLL1, EPCAM, PDAP1, FCER1A, ERBB4, FSD1, TRAPPC3,
CYB5A, SLC16A1, CSF2RB, NCK1, COL1A2, IGFBP5, IFT52, RNF43, CLIC3, TMEM230, APOBEC3B, GRB7, FADS1, RTN3, JCHAIN, IFT57, SEPHS1, PRSS8, POLR2H, HBD, PIP5K1B, ATP5F1C, SNAP25, FRZB, C14orf132,
ACAT1, HMGB2, CITED2, CD44, RHOD, SSBP2, SFRP1, ITGB3BP, TAF12, LMBRD1, ADRA2A, H2AC25, EAPP, DAXX, HDDC2, ADGRG1, LYN, CLEC4A, TFDP2, MAFB, ATP9A, PRPF4, THBS1, AREG, SH3BGRL,
DLEU1, ARHGEF3, ORC1, PPIC, SLCO4A1, CPVL, TCEAL1, TMEM106C, TSPAN7, SERPINE2, DIP2C, SLC1A1, DIPK1A, PYCARD, WNT5A, DDAH2, PAPSS1, CENPX, PDZK1IP1, BBOF1, CXCL11, MGAT4B, NQO2, C3, MXI1,
PRDX3, MACIR, SNX5, MSH2, MAT2B, TMT1A, HPCAL1, PLCB1, CCNG2, DDR2, VTCN1, TYROBP, WASHC3, OAT, PSMB9, CDKN2C, SPOCK1, SMAGP, TMEM14A, ALDH5A1, ALDH18A1, AVPI1, ANKMY2, ZNF185, RWDD2B,
CHMP4A, CCNE2, RHOT1, THYN1, S100A4, H2AZ2, TMEM106B, GNG4, TLR3, CDS1, KCNMA1, LRP2, COL15A1, HCRT, PLA2G4A, PEX2, RPL26L1, CFB, BANK1, KLHDC3, CD93, HSPA2, CFDP1, BAX, TIAM1

Decreased expression (249):
RPS4Y1, PUF60, SST, GNA11, IKZF1, RTN2, ACSL1, EIF1AY, EDNRB, DHRS2, CD81, TGFBR3, BCHE, SNAI2, TLR4, FKBP11, PLS3, DDX3Y, CANT1, RUNX3, IL13RA2, UGT2B17, APOD, HEY1, CALCA,
DEFA5, TFF3, HAL, BRD4, GPM6B, STK10, RBM26, FOXO1, UBE3C, ADGRF5, ABCA1, CHERP, ACTN4, ATP8A1, NR2F6, S100A11, TENT5A, SPINK2, UBE2S, KDM5D, CHRNA1, PLA2G2A, SRPX, SMAD7, BOP1,
ANKRD11, KBTBD11, SPON1, CTH, DDX21, TBX2, DLK1, NCOR2, ZNF281, PON3, WT1, ARHGDIB, EIF5B, SLC75A1, PMEPA1, C2CD2, RABAC1, SRPX2, CCR7, ADGRG6, NEFH, ALOX15B, YBX3, TDO2, TNFRSF10B,
ME1, PAEP, TMEM158, ASCL1, CREG1, SGPL1, SFTPB, SLC20A1, U2AF2, TGFBR2, CYP2A6, SLC22A1, AGR2, CCND2, CAPN3, MAGEA11, GPR88, CEP57, IRF4, RCAN1, MYH9, SPRY4, MAN1C1, SEC16A, MPPED2,
ADGRG2, KLHL41, ST3GAL6, ZNF589, TXNDC9, ARID4B, AIM2, IER2, EGR3, TAGLN, DIRAS3, SPON2, ISLR, PLA1A, MERTK, FAM30A, MRPS2, PLIN2, HOMER1, INSR, SNTB1, LRRFIP1, ZBTB35, RANBP2, TGFBI,
CELF1, CAPRIN2, MUC2, PCDH9, SPATS2L, PXDN, SPRED2, DACH1, ARHGEF2, PAX5, SPRY1, GOLPH3, RASGRP3, IGF1R, NUP62, KIF14, TCN1, RGS16, KCNN2, FCER2, CEACAM1, TCTA, HEATR1, SORL1, SELL,
TTN, PDE4DIP, HOXC6, DOCK9, ATP10D, ACTA1, NNMT, UBR4, NSG1, CYP3A5, FGFR1, LIPG, GSPT2, SLC7A11, CPSF6, ABCA8, SUCO, CARM1, C9, MBOAT7, EWSR1, EML3, LCP1, LAMA2, CHAC1,
TENM4, NECTIN2, SCRIB, GLDC, PDZD2, FOSB, LYST, SYNE1, TMEM255A, AGT, ERGIC2, THOC2, TAC1, MNT, RNF6, PPP1R16B, SACS, SUN2, ZBED4, TPD52, TLE1, CCDC86, S100A10, TMEM131, IRX5,
PDGFRA, GADD45B, LIMK2, RET, ZNF22, AKAP8, SPINK4, TMEM204, QPCT, ARFGAP3, IRF8, LIMS3, PCSK1, LAPTM4B, PTBP1, BPIFA1, MAMLD1, PRRC2C, POLR3G, DSG1, ANO3, ARHGAP1, MT1X, DACT1, NOTCH2NLA,
FAM3C, SLAMF1, LMNB2, ZNF586, ADGRL2, MARCHF3, MBL2, S100A2, CYP2B6, ETNK2, CLCA1, LIMS1, L1TD1, RRBP1, CYP3A4, GNAS, E2F2, XBP1, IL6R, DDX11, COL11A1, MAP1S, AASS, ABHD2
